Organism: Homo sapiens
Source: Enrichr library TF Perturbations Followed by Expression
Set type: genes differentially expressed after knockdown, knockout, mutation or overexpression of the named gene
Resource: http://www.ncbi.nlm.nih.gov/geo/

Up-regulated or higher (217):
MRPL12, EIF4A1, DKC1, TAGLN2, MT-ND3, LASP1, RPL27, ANXA2, RMRP, SERPINH1, FN1, EGR1, EIF3K, NDUFA1, TRIM28, PLAAT3, PFN1, GAL, NUCLEOLIN, IER2, MRFAP1, IFITM3, EIF3B, PSMB3, PEBP1,
CD81, CLIC1, RBM3, FABP5P11, ARHGDIA, ACTC1, MT-ND1, NOP56, RPS27A, CST1, NODAL, PIM2, VCP, ATXN3, NDUFB11, FTL, PHB1, SSR4, NME2, SOD1, CD63, RPS24, FSCN1, S100A11, RPS4X,
RAB15, TFE3, JPT1, PSMD3, TUBA1C, GABRP, GSTP1, DNMT3B, PRPS1, LEFTY1, HSPB1, STIP1, VASP, PDPN, SLC7A5, SQSTM1, PPIA, RPL23A, HNRNPAB, DPPA4, TPM1, SLC25A6, HHLA1, RPSA, RPL23,
RPL8, SEC61A1, HNRNPM, FKBP4, EIF3CL, NUDC, BCAP31, MT-CYB, MAGED1, OAT, HLA-DQB1, FOS, ATP5MC3, CLN8, RSL24D1, SLC3A2, GPC4, PDZD4, CFL1, C1QBP, ADRM1, ETV4, OAZ1, MID1IP1, MTATP6P1,
MT-CO2, HSPA5, APOE, SCGB3A2, MAGED2, MT-CO3, EIF2S3, POU5F1, HLA-C, UBC, ATF4, CALB1, RNASE12, UQCRH, L1TD1, PSMD11, CCT5, TMSB10, JUN, ACTG1, CNN2, IFITM1, RPS26, CD99, SLC25A5,
HSPD1, LAPTM4B, HSP90AB1, EIF1, PHLDA1, PTMA, RPL36AL, RPLP2, C3CER1, AIFM1, KRT8, UBB, SMIM10L2A, COL6A1, MT-ATP6, NAA10, ATP5F1B, PDHA1, LRRC59, UCHL1, S100A10, ARF1, MT-ND4, SERPINB9, ZYX,
PDIA4, P4HB, SRSF2, PPIB, GARS1, RPL39, RCC2, COX7B, CHST2, MORF4L2, LEFTY2, PSMC4, ITGB5, COL18A1, EIF4G1, KRT18, FZR1, MRS2, EIF5A, WDR1, MSN, RPL15, TMSB4X, NONO, RPL38,
SPRY4, CRIPTO, RPL19, FLNA, CALR, ALYREF, PSME3, CCT3, TUBB4B, SEPHS1, LRRK1, TALDO1, KRT19, RPS3, PSMC5, MT-ND2, RHOB, NOC2L, UBA1, SLC25A39, SPARC, FLNC, HSPA8, HMGB3, SPINT2,
HSPA9, TIMM50, PRDX4, LAS1L, THY1, BEX3, OLFML3, ABHD12B, PSMA5, COL6A2, H3-3B, TOMM7, PPIF, ACTB, CCT7, PRDX1, EZR

Down-regulated or lower (383):
TPI1, RPL5, SLC2A1, GLG1, GOLGB1, PRKDC, ZIC2, CEP170, EIF3E, TRRAP, GAPDH, FSTL1, CLIC4, MFGE8, KTN1, CDH2, UNC119B, NIPSNAP1, COL1A2, GTF2I, HOOK2, ABI2, CCNI, STT3B, EDNRB,
PTPRS, HIF1A, HACD3, WSB1, HMGB2, NT5DC2, SETD5, NUSAP1, SYNE2, ZNF638, KDM3B, NCOR1, STAG2, RAD21, SON, SLC16A1, NOTCH2, ENO2, HMGCS1, TYMS, SRSF11, NUCKS1, RPS11, MYH10, HMGA2,
GREB1L, H1-10, MORF4L1, RPS25, CALU, MACF1, MTRNR2L1, KIF20A, EIF4B, RPLP0, TNRC6A, KIF5B, MT-ND5, RBFOX2, TENM3, SFRP1, SLC2A3, CD99L2, CELSR2, ASPM, KMT2A, RPL29, GNAS, SMC3, HMGB1,
MT-ND6, BPTF, EPB41, XPO1, TUBB2B, JMJD1C, TEAD1, NUP210, PAICS, IVNS1ABP, GANAB, TOP2A, ACTR2, RTN3, SDK2, PABPC1, CNTNAP2, FAT1, TOP2B, CELF1, PNN, PMEL, EEF1A1, TAOK1, TMEM123,
GJA1, LGR4, MTOR, EP400, TRIM71, MTRNR2L8, CAND1, PRPF40A, DLK1, NAP1L1, SERBP1, RPL9P8, LAMA1, PRRC2C, CD24, APLP2, EEF2, DPYSL5, MATR3, DDR1, PRPF8, RPS8, PAPOLA, BTBD3, KDM3A,
RPL17, CHD7, WLS, CSDE1, HIP1, NUP205, SNRNP200, SMARCC1, ATP1A2, PTPRZ1, RPL7, DST, MYO10, DHX15, USP9X, RPS6, RPS15A, MCM4, VIM, CAPRIN1, ENAH, PKM, CHD8, AIF1L, LIN28A,
TUBB2A, MLEC, CIRBP, MTRNR2L12, EPHA4, PGAM4, VANGL2, SMG1, BCLAF1, SUPT16H, RPL6, IGFBP5, NCAPD2, SOX2, PTK7, ADD2, USP22, NASP, HDGF, RPS2, SALL1, SRRM2, TRIM24, PFN2, COL4A5,
ZMYND8, PTN, ITGA6, YWHAZ, SLC22A5, YBX1, SINHCAF, KDM5B, RPL13A, ANLN, CNOT1, CENPF, BUB1B, FADS2, BZW1, PCDH18, MARCHF6, TPR, TMPO, IPO5, FZD7, DYNC1H1, NPM1, MCM7, TET1,
BTAF1, ZEB2, ILF3, YEATS2, TOMM20, PKDCC, RPL41, EIF4G2, ILDR2, U2SURP, DEK, HMGN2, PRRC2A, TRIM2, IPO9, ZMYM2, RPS3A, PSIP1, LDHA, KIF1A, G3BP2, SF3B1, MAP1B, FGFR1, HNRNPA1,
PRTG, CSE1L, TSC22D1, KNTC1, SALL4, TIMELESS, ENO1, IGFBP2, CRABP1, SREBF2, BCAT1, WNK1, STK26, KPNB1, RBMX, HP1BP3, IPO7, CCNG1, TCF12, CEMIP2, LDHB, LUC7L3, METAP2, NUMA1, FXR1,
HSPG2, RPL4, DDX17, EIF4EBP2, DPYSL3, ADGRL2, LRPPRC, SMARCA1, ACIN1, ARL6IP1, ZNF146, HNRNPUL1, FST, SPTBN1, FBN2, SALL2, SPTAN1, NISCH, MKI67, RPL18A, QKI, YWHAE, PEG10, ERBB2, NREP,
EIF3L, VAT1L, SMARCA5, ADD3, NOTCH3, EIF4A2, DAG1, PHIP, IGF2BP1, CXADR, PRRC2B, TNPO1, XRCC5, BUB1, MT-CO1, ZNF532, BAZ1B, SEPTIN6, UBR5, FADS1, CACHD1, YAP1, ADNP, UBR4, EEF1G,
BLTP1, GGA2, APP, SEPTIN7, ABL1, SEPTIN11, YWHAG, CECR2, CHD4, FRAS1, NCKAP1, DDIT4, ARID1A, NSD2, ZIC3, RPS23, ACACA, CRABP2, TUBA1B, TUBA1A, TCAF1, PLCG1, IREB2, NUDT21, CTNNB1,
NSD1, ITSN1, USP44, VCAN, TTC3, MDK, RPL3, DDB1, BSG, SRP9, UBXN7, PGD, ATP5MC2, PFKFB4, TPT1, RPL7A, CALM2, ZNF608, PTPRF, GPC3, STMN1, POLR2A, DNMT1, GCN1, G3BP1,
KIF1B, PBX1, CITED2, COL4A6, HNRNPH1, SNRPN, EML4, TP53BP1, RANBP2, HNRNPK, NR6A1, PTK2, PANK3, TIA1, CBX5, PNISR, EIF6, FGFBP3, YWHAQ, PDPK1, AFDN, SACS, KHDRBS1, CKAP5, NME4,
SMC4, SPAG9, TPX2, OGT, HMGCR, AKAP12, PTPN13, ADAR

Gene set: EZH2 KO HESC HUMAN GSE76626 RNASEQ
Study: GSE76626
